Organism: Mus musculus
Source: Enrichr library HDSigDB Mouse 2021
Set type: gene signatures collected for Huntington's disease research
Resource: https://www.hdinhd.org/

Genes (62):
- Sdr39u1 (short chain dehydrogenase/reductase family 39U, member 1)
- Trim58 (tripartite motif-containing 58)
- Lrrc14 (leucine rich repeat containing 14)
- Tmem163 (transmembrane protein 163)
- Rap1gap2 (RAP1 GTPase activating protein 2)
- Krtap3-2 (keratin associated protein 3-2)
- Klk11 (kallikrein related-peptidase 11)
- Slc27a2 (solute carrier family 27 (fatty acid transporter), member 2)
- Rnf112 (ring finger protein 112)
- Snx24 (sorting nexing 24)
- Sdc3 (syndecan 3)
- Impdh1 (inosine monophosphate dehydrogenase 1)
- Slc39a8 (solute carrier family 39 (metal ion transporter), member 8)
- Thsd7b (thrombospondin, type I, domain containing 7B)
- Cgref1 (cell growth regulator with EF hand domain 1)
- Morn3 (MORN repeat containing 3)
- Lsmem1 (leucine-rich single-pass membrane protein 1)
- Rcan2 (regulator of calcineurin 2)
- Pms2 (PMS1 homolog2, mismatch repair system component)
- Pitx1 (paired-like homeodomain transcription factor 1)
- Rnf212 (ring finger protein 212)
- Ajap1 (adherens junction associated protein 1)
- Ggact (gamma-glutamylamine cyclotransferase)
- Naaa (N-acylethanolamine acid amidase)
- Casq1 (calsequestrin 1)
- Gnas (GNAS complex locus)
- Cdx2 (caudal type homeobox 2)
- Zcchc7 (zinc finger, CCHC domain containing 7)
- Tshz3 (teashirt zinc finger family member 3)
- Ccnd1 (cyclin D1)
- Rwdd2b (RWD domain containing 2B)
- Mettl27 (methyltransferase like 27)
- Csrnp3 (cysteine-serine-rich nuclear protein 3)
- Capn13 (calpain 13)
- Cdk18 (cyclin dependent kinase 18)
- Abcc6 (ATP-binding cassette, sub-family C member 6)
- Serpine2 (serine (or cysteine) peptidase inhibitor, clade E, member 2)
- Ube2ql1 (ubiquitin-conjugating enzyme E2Q family-like 1)
- Dusp26 (dual specificity phosphatase 26)
- Dio3 (deiodinase, iodothyronine type III)
- Elapor2 (endosome-lysosome associated apoptosis and autophagy regulator family member 2)
- Mrc2 (mannose receptor, C type 2)
- Adam19 (ADAM metallopeptidase domain 19)
- Tfdp1 (transcription factor Dp 1)
- Bmp2 (bone morphogenetic protein 2)
- Mink1 (misshapen-like kinase 1 (zebrafish))
- Ccdc192 (coiled-coil domain containing 192)
- Lhpp (phospholysine phosphohistidine inorganic pyrophosphate phosphatase)
- Meg3 (maternally expressed 3)
- Pimreg (PICALM interacting mitotic regulator)
- Ubd (ubiquitin D)
- Mgat4c (MGAT4 family, member C)
- Rtn4rl1 (reticulon 4 receptor-like 1)
- Cd52 (CD52 antigen)
- Slc25a23 (solute carrier family 25 (mitochondrial carrier; phosphate carrier), member 23)
- Cspg5 (chondroitin sulfate proteoglycan 5)
- Filip1 (filamin A interacting protein 1)
- Hand1 (heart and neural crest derivatives expressed 1)
- Plaur (plasminogen activator, urokinase receptor)
- Pkib (protein kinase inhibitor beta, cAMP dependent, testis specific)
- Jakmip2 (janus kinase and microtubule interacting protein 2)
- Myom2 (myomesin 2)

Gene list: Differentially Expressed Genes In SCA6 iPSCs Vs Control iPSCs GSE85347
Study: GSE85347
